Perivascular Vesicles Psc-Evs Pscs GSE130086 1
Homo sapiens, Enrichr library RNAseq Automatic GEO Signatures Human

Study: GSE130086
Set type: genes differentially expressed between conditions of a GEO RNA-seq study

Up-regulated or higher (249):
HIPK2 ANP32B NUCLEOLIN HAUS6 AC243687.1 FKBP5 UBE2S FOXM1 HNRNPA3 LMNB2 CENPL BIRC5 KIF4A OAZ2 NUDT16 ZEB1 WDHD1 BDP1 PFN1P3 C19orf47 KLF17 ANP32E TAF3 HIRIP3 UTP4
RRM2 MAPKBP1 BANF1 CASKIN1 BRWD3 RRM1 NET1 PFN1 ATAD2 ATAD3A ZNF880 DIAPH1 MCM10 SOCS4 BCL2L2 DPY19L2P3 SNX8 MAK16 EPB41L5 ARHGAP45 H3C10 IFT54 POLR3D CEP55 SPAG5
WDR43 MCM5 IPO4 NHERF2 LRTM3 PALM2AKAP2 ZNF75A BRCA1 NCAPG NSRP1 MCM4 TAF15 TUBG1 ANP32A TUBA1B ATIC KIF20A SYNPO IQGAP3 OSTF1 CEP128 SMC1A NUDT1 ABCF1 NASP
LAS1L RAB13 APOBEC3B ACTN4 UHRF1 ABLIM3 TCEANC2 SYNJ2BP PRMT1 TAGLN2 GXYLT1 IFRD2 SKA3 TRAK2 BAZ1B MAP1B AATF AURKA CHAF1A RANBP1 TIMELESS RFC2 ZC3H13 HMMR IFI44L
KIF3B PKP4 ESF1 RFLNB TPI1 MAP4 CWC27 R3HDM1 PTPN11 RASSF3 ASF1B GDF11 SH3PXD2A KIF15 TUBA1C APC CDCA5 PHB1 RNASEH2A TPM3 KATNAL1 ZSWIM9 MTHFD1 TSPYL2 CCNB1
ZEB2 PIMREG SET PERM1 HMGB3 TEAD4 TACC3 NBPF20 HNRNPH3 ASPM DYNC1LI2 BUB1B PRC1 TTLL11 CLSPN CORO1C TP53INP2 AKAP12 TRIM41 TSR1 C1QBP TRIP13 BUB1 MKI67 RRP8
DIAPH3 TOP2A POLQ NOP9 PLP2 NDUFAF3 GYS1 INCENP PSMB3 C22orf46P CENPU TUBB4B TSR2 KIF14 CELF1 TRIM14 RACGAP1 PLEKHN1 ZNF326 TK1 NFKBIB POLA1 SMARCC1 HUWE1 KIF11
ANLN TTK PPM1G MSN GPATCH4 MRPS23 MCM2 CENPB ZFHX3 FANCI MAFF POLD2 NOC2L MAFK FAM219A TFDP1 ZWINT EIF5B MRPL20 SAMD4A SPC24 EIF5A KIF2C ARHGAP11B KNL1
MCM3 ODC1 RBM25 CDK11B GTPBP4 ACOT7 TOMM34 NCAPG2 NME1 PAICS CDC20 CDC45 KIF1C SAMD13 RP11-343C2.11 HTATSF1 RUVBL2 CENPI CENPF LSM4 FBXW4 NSD2 YLPM1 AGO1 RAI14
GOT2 CCDC34 MYPN KCNK6 PSMC3IP ARHGAP11A CYB5D1 PELP1 MFN2 NUSAP1 PINK1 ARRDC4 TPX2 NDUFV3 CCND1 NDC80 LYAR ALYREF PITPNM3 LMNB1 SLC24A1 HNRNPM MRPL12 ZPR1

Down-regulated or lower (250):
AGPAT4 CACNA1C PSAP AHSA2P CLSTN1 PCDHGB5 LUM ADAM33 MGAT1 PTPRU PRPF39 TSPAN9 COL14A1 SLC61A1 PCDHGA11 CDC50A DEGS1 SLC2A10 IFT27 FBN2 NOTCH2 ATRN SLC5A3 AC004945.1 LIFR
UGCG PCDHGA7 FCGRT ADAM17 TPBG CFL1P3 PDGFRA ZNF862 CFH C1S SLC30A1 ABCA9 PAXBP1 C5orf15 SLC35F5 LAMB2 CD46 SLC39A14 HSPA13 FBLN1 APH1B ITGAV SCPEP1 CPEB2 CPXM1
HEXB DOCK4 LPCAT1 LAMA1 ECM1 TTLL3 TUBGCP6 PIGK CREBZF THBS3 WDR19 BCL6 PTPRG KIDINS220 WSB1 PAM WDR27 PCDH7 C1R COLEC12 LGALS3BP FAM171B PIGG VWCE SLC37A3
SUMF1 MAN2B2 STK36 PLXNC1 PCDHGA12 CLCN7 IGF2R RNF146 TCN2 OLFML2A HRH1 KLHL9 PLA2G15 KCND2 LHFPL2 TOR1B SLC38A2 TMEM87A SLC1A2 ANTXR2 CCN2 SLC6A15 ATP6AP2 TMX3 RHBDF1
CH17-472G23.4 GRN PMP22 POFUT4 LRRN4CL LAMP2 ACVR1 OLFML1 PPP4R1L RPA4 PTGFRN FAM20A ITFG1 LRRC8A PROS1 GPNMB CLEC3B CFB EFNB1 SUN1 SYNE2 DPY19L3 SOAT1 APOE RP11-648L3.1
FAM156A ABCA8 ACE ARSA RNF149 FZD7 APMAP TRPM7 ADAMTS15 SRPX2 FLRT2 PRH1-PRR4 FIBIN POFUT2 SLC15A4 ZNF449 FBN1 GLG1 ADAM10 MEGF6 ST3GAL5 PLA2R1 LRRC32 SLC35F6 FZD6
LIPA GNS LRP4 BMPR1A EPHA4 RNF145 TMEM39A TCF4 ADGRA3 GLCE EDEM3 PLXNA1 TRABD2A FZD4 RIPOR3 STEAP2 TIA1 ABCA6 VIT SGCE GPRASP2 CTSF C1GALT1 GLT8D1 DGCR2
AMOTL2 ATP11C PTPRK PTPRM EGFR IDUA AKAP9 FAS NPTN DRAM1 MAGI2 RP11-170N16.2 HSFX1 RP11-958N24.1 PTK7 C2 MAN1A1 CHST3 CSPG4P11 LAMA3 ITM2B PLXNB1 KDSR SGIP1 ENPP2
ARGLU1 FGFR1 EDA2R RIMBP3C IFNGR1 CLK4 TMEM43 CLK1 PCDHGB8P VMP1 POGLUT2 DISP1 ARRDC3 HEXA GABRE ANKRD10 ATM CHPF2 SNED1 CCNL2 ITGA11 CEMIP APBB3 ZDHHC17 CCDC39
OSMR ACVR1B MOGS CYP2U1 PFN1P6 TSPAN6 MUL1 PLTP QSOX1 THBS2 LRP6 SEL1L ECM2 RP11-301G23.1 LAPTM4A CTSL TMEM87B MAN2A1 GAA CPQ ADAMTS10 PDP1 SPTLC1 CDH11 SLC17A5
